CPC019 PC3 6H-BRD-K07005393-10.0
Homo sapiens, Enrichr library LINCS L1000 Chem Pert

Set type: genes differentially expressed after treatment with a drug or compound
Resource: https://clue.io/

Up-regulated or higher (37):
ADCY9, KAZN, FAM149B1, PNLIPRP1, CA4, C5, PMS2P5, ASRGL1, NOTCH1, SOX11, CA14, C2orf68, HDAC6, ACTG1, ADD3, KIF18B, SMNDC1, NAXD, KDM4A, PTK2B, LHX1, HNRNPH3, ASB4, UBE2C, CDH3,
IL22RA1, ADH5, GLO1, NR0B2, LRPAP1, APOE, NR0B1, COL4A3, HSD17B11, IGHM, DICER1, HSP90B1

Down-regulated or lower (8):
- TERF2IP (TERF2 interacting protein)
- EED (embryonic ectoderm development)
- INTS3 (integrator complex subunit 3)
- WASF3 (WASP family member 3)
- NR3C2 (nuclear receptor subfamily 3 group C member 2)
- MAPKAPK2 (MAPK activated protein kinase 2)
- DDX3X (DEAD-box helicase 3 X-linked)
- ANKRD2 (ankyrin repeat domain 2)
